BRD-K67597437
Homo sapiens, Harmonizome dataset LINCS L1000 CMAP Chemical Perturbation Consensus Signatures

Set type: small molecule perturbation
Association: gene-small molecule associations by differential expression of gene following small molecule perturbation
Measurement: gene expression by L1000 assay

Increased expression (240):
TZMP1 LHPP ERBB4 CEBPD KAT6B IL1B FPR2 ATP5ME CBX7 SVIL NLRP3 ZMYM2 PTPRD P2RX1 PTPRN CHN2 FAIM BMP2K JUP PLBD1 NOP10 CSF3R SCARF1 KBTBD11 SMYD3
PID1 LILRA2 DET1 POLQ DPM3 MAP2K4 PCGF3 YARS2 AGL B9D1 ERLIN2 ADGRE2 KCNJ15 ENTPD1 LDB2 FBXL14 AOAH SATB1 CA4 CERK IL1RN HIC2 PROM1 TRIT1 TRPM3
SLC12A6 MYLK PRR5 PARK7 NECAB2 RABGAP1L AJAP1 RNF44 UQCR11 EIF2D NANOG BCL2A1 APTX KCNJ2 TNFRSF17 TXN2 DCAF8 PPP1R11 CNKSR2 PLN GGA1 RNF128 PIN4 DUSP22 MLLT3
SLC8A2 MAST2 MRPL46 VNN2 DHRS7B SLC25A17 ABCC9 PTGDR2 MAN1A2 PRG2 EIF3L FBXO28 GABRA1 ADGRE3 SUPT4H1 AKR7A2 TRIP4 IFT74 NFE2L2 INTS3 KLHL9 PPP1R10 CTSV REXO2 GFI1B
LSM7 GSAP NPHS2 LDLRAD4 DERA VCAM1 MEIS2 PIGV STAP2 MGAT4C UTF1 GYPC MAN2A2 SLC2A3 MTMR9 FAM174C GATA6 ATP11B SLC25A37 PPCDC SEPHS1 RRM2 MOK TSC22D2 NRIP2
LINC00339 PADI4 BBOX1 GABRG2 POU4F2 NELL1 CTRC FANCI METTL22 SFI1 PDS5B TSPOAP1 PPP3R1 AQR PPP4R3B LIN28A SOCS5 DUT NDUFS7 FAM193A DLG2 STK38L ANAPC13 COPS7A UBE2G1
FXYD6 CXCR2 TTBK2 RUSC2 SCAMP5 AAK1 POLD3 CNOT2 SAXO6 SLC12A1 DHDDS RPA4 PITX2 KCNH2 AUNIP FCN1 RAB36 REG1A TREM1 IDS ZNF235 VPS13A MCAT MRPL40 PIGL
MYOM2 MAPK6 ADGRG3 TRPV5 BTBD8 FRMPD4 PSMD5 POLR3B IFFO1 OLFM4 IL1RAPL1 SQOR RNASEH2B NOL11 CDADC1 GALNT1 BTBD2 TRHDE SIRPB1 MRPL57 FYB1 MAK16 TLN2 JMJD4 ZNF692
HEXA WBP11 ASPN CASD1 CLPX PEX14 GLA UQCR10 MACROH2A1 RYR3 INA SERPINB2 REG1B CFLAR NFASC CD28 CAMKK2 GOLPH3L TXNDC15 TIMM13 RTF1 CENPBD2P YRDC KPNA1 PPM1E
ANKRD34C CLCN4 NDST3 PTCD1 MFHAS1 FGL2 USP32P2 BBX STX8 TMEM11 CPLX2 INTS11 DIPK1A ECSIT LIMK2

Decreased expression (195):
AKT1, MAN2B1, ASAP3, HTATIP2, SEC24B, TM7SF2, GPR143, FEZ1, HLA-DRB6, EFNB3, HP, ABCB4, FUT2, MDK, CLUHP3, LIG1, AQP5, PPA1, SLC67A1, CTSD, SGK2, STXBP1, PRSS21, MICA, HLA-DMA,
PPP2R5A, ATP6V0A4, GOLGA2P5, SRPX, SDHA, GABRE, COASY, BZW1, GCNT3, RAB5IF, SLC35A3, ENTPD6, CD151, MALL, PLA1A, SEMA4F, CTNS, CLK2, RAMP3, ECH1, ANGPTL8, IL2, C4BPB, AMHR2, NAPG,
DLX6, FAT1, C1QL1, TRPV4, SCAMP3, GPX3, SNED1, CCT5, AQP6, LYVE1, TSPO, TSPAN3, CFI, RTCA, HLA-DQB2, CIB2, HS3ST1, DDX11, RPS2, PTTG1IP, WFDC2, HKDC1, SMARCA5, TMEM74B, GPD2,
FRMD4A, ZDHHC14, ATP2C2, TUBA3D, SDHAP1, APMAP, UNC119, TCIRG1, PRPF40A, NECTIN2, SAV1, SF3B4, L3MBTL1, CTNNA1, SPINK5, DUSP14, IDH3A, MUC5B, PDCD6, TMED10, ZNF337, NOS3, PGRMC1, PTPRZ1, SDHB,
DCTPP1, GPC1, SERPINA5, PRSS22, STARD7, SYNGR2, TMEM50A, WIF1, TRPC4AP, WNT11, DOCK1, TNNI3, TPSD1, UBA6, PHKG2, PSAP, ASCL1, CHST3, CS, PMP2, LPCAT3, MAVS, JPT2, ACACA, HAMP,
CDK2, MTUS1, BICDL1, PLA2G2A, H2AC14, TOP6BL, AP2B1, CD226, ADCY1, SPCS1, SERPINA3, FNTB, KLK11, KLHL25, PLXNB1, EBNA1BP2, VWF, POR, SLC5A7, ADK, PGAP6, ARFIP2, PDCD6IP, TNXB, CH25H,
MARCHF6, CYP1A1, SEMA3G, VSIG4, GLI3, JAG2, HLA-DPA1, BPNT2, PSMD13, CLN3, CIDEC, ATP1A1, PTPRF, LRRC8E, MKRN3, YKT6, TLE3, CIDEA, MVP, IQCE, LTA, PAICS, ULBP1, SLC25A20, EGFR,
ALDH3B2, HSDL2, AVPR1A, PTP4A1, PLP2, TRAK2, ASTN2, POLDIP2, RHOC, ZIM2, TTLL3, HGD, DYNC1H1, GLO1, SOX5, ATP6V1F, DLG5, LCMT1, PSMB1, HERC2P3
